Cell-essential genes in BICR 22
Homo sapiens, BioGRID ORCS

Genes with a Scaled Bayesian Factor (BF) greater than 0 were identified as fitness genes (hits) for this cell line in this CRISPR screen. The modified BAGEL analysis computed gene-level BFs by the sgRNAs by averaging them instead of summing them. A 5% FDR threshold was used.

Cells: BICR 22 (Cancer Cell Line)
Setup: Timecourse, 14 Days
Phenotype: cell proliferation
Library: Human CRISPR Library v.1.1 (CRISPRn, knockout, Cas9)
Format: Pool, negative selection
Genes scored: 17995
Analysis: BAGEL
Hit criterion: Score.1 (Bayes Factor) > 0.0
Study: Behan FM (2019), PMID 30971826

Hits (1204):
YRDC YARS1 XRCC6 XAB2 WEE1 SKIC8 WDR33 VPS25 VCP USP39 USP17L5 UBL5 UBE2I UBA52 TYMS POLR1F TOP2A THOC2 SUPT16H SRP54 SRP19 SNRPG SNRPF SNRPE SNRPD3
SNRPD1 SNRPA1 SNRNP200 SMU1 SLU7 PRELID3B SF3B3 SF3B6 SF1 SBDS SARS1 SACM1L RSL24D1 RRM1 RPS8 RPS7 RPS4X RPS3 RPS29 RPS28 RPS23 RPS19 RPS15A RPS15 RPS14
RPS12 RPL5 RPL37A RPL36A RPL34 RPL32 RPL31 RPL30 RPL3 RPL23 RPL21 RPL18A RPL15 RPL13 RPL12 RPL10A RPAP1 RPA1 RGPD6 RCC1 RBM14 RAN RAD51 RACGAP1 PSMA6
PSMA2 PRPF19 PRELID1 PRAMEF6 PPWD1 PPP2CA POLR3B POLR3A POLR2K POLR2A POLD1 PLK1 PKMYT1 PHF5A PHB2 PHB1 NUBP1 NSF NPIPA5 SNU13 NEDD8 NCBP2 NARS1 CIAO3 MFAP1
MAGOH MAD2L1 LSM5 LSM3 LRR1 KIF23 KIF11 HMGCS1 H2BC7 H2BC3 GTPBP4 GINS2 FAM86B1 ERH EIF1AX EIF1 DYNC1I2 DTL DHDDS DBR1 CPSF3 CLP1 CINP CDK1 CDC27
CCT6A BIRC5 BCL2L2-PABPN1 AURKB ARL2 ARIH1 ACTR10 ABCE1 PRPF38A GNL3 CCT8 INTS11 ESPL1 SRSF3 RFC5 CDK9 HAUS3 SS18L2 ALG1L1P RPSA SUPT5H CDC7 RPA3 PUF60 PPIAL4G
VPS28 LCE1E RPL8 DTYMK FBXO5 CKAP5 LTO1 IMP3 POLR2F PMF1 MCM2 LSM2 MED11 PSMA3 CRNKL1 GRB2 CCNK UPF2 RPL6 MTREX NOP58 RPS20 GPN1 SAP30BP RBBP4
TRAPPC3 ALG11 GINS1 EEF2 GTF2E1 INTS4 CSE1L DDOST RPF2 NUTF2 SPC25 EFTUD2 PSMA7 YBX1 SF3A3 SART3 RRN3 LSM7 TCP1 NAA50 ISCU RACK1 EIF2S3 RBX1 ZPR1
TICRR GTF2B KANSL2 CDC16 SEC61G EIF3F MCM7 ALDOA BANF1 H2AB1 CTDP1 RHEB POLD2 PRPF31 COPB2 MED31 GMPPB EIF4E SF3B5 ABCB7 MED4 KIN CPSF2 CENPK RUVBL2
PSMB6 BCL2L1 PPIL2 COPB1 RPS16 U2AF1 DAD1 SUPV3L1 SEC13 TUBGCP4 PAFAH1B1 CENPN RPL11 GSPT1 ANAPC10 DCTN6 SMC6 RPS21 SNAPC1 HAUS1 USP5 NOL10 PSMA1 TOP3A SSU72
UBTF TRNT1 RPL19 ECD BUB3 EPRS1 H2BC13 PPIA MED20 GTF2E2 RBMX RPS11 DAXX PSMD6 VARS1 CHMP2A KAT8 DDX47 TSR2 RPL23A MIS12 WDR75 SRSF2 NAA15 HAUS4
BOLA3 PSMB4 GPN2 RPL17 RAD1 CTCF AQR TONSL CDC42 PRPF8 PSMB3 POLR2D AARS1 MAT2A ORC6 QARS1 TUBA1B ERCC3 SRSF7 NAPG EIF3I RPL26 NUP88 HNRNPK RPL36
MAK16 GTF3C1 NUP85 NSL1 PSMC4 PNPT1 NAPA NUP160 DDX21 HNRNPL UFD1 RPLP1 DHFR NCBP1 KARS1 HNRNPC EDF1 CHEK1 RPL27A NOP16 H2BC9 POLR3H H2AC14 EXOSC9 DUT
OGT NAA38 POLR2B CCNA2 PPAN TBCA TP53RK MAP3K7 RANGAP1 CENPM ZBTB11 CCND1 NIFK DYNLRB1 MDN1 EIF3D PAM16 RBM17 SEC61A1 TOPBP1 SRSF1 LSM4 ATP6V1B2 IGBP1 DDX54
MED6 SETD1A LARS1 STX18 PGD CHAF1B NHP2 DHX15 POLR3F PCBP2 GARS1 COPS5 NVL PRC1 STRAP PRPF4 BRF2 NPLOC4 DKC1 SF3B4 EIF4A3 CNOT3 RPL24 RINT1 TBCB
SPC24 ATP6V0C NAT10 RPS27A DDX56 WDR82 DONSON SPCS2 BCAS2 PTPN11 OSGEP PCNA POLR2G THOC1 TTC27 SDE2 PSMG4 DDX10 PSMB5 RPLP0 SYMPK MCM5 RPS5 PSMC3 TINF2
RPL7 RPL14 ANAPC4 NUF2 TSLIG1 POLR2L ANAPC1 RPL22 RABGGTB TIPARP GTF2A2 EIF2B2 SKP1 GINS4 ATP6V1E1 LCE1A RPL7L1 RPL38 EIF3A EXOSC6 NUDT21 SOD1 CHCHD4 MCM3AP SUPT6H
POLR2E HAUS6 PSMC6 LONP1 TPR TOP1 PPP1R11 UBE2C EIF2B4 FARSB HEATR1 BRF1 RSL1D1 EXOSC7 ERVW-1 LYRM4 TARS1 YJU2 COPZ1 U2AF2 COPA ZRSR2 SNF8 TXNL4A POP5
RPL7A CHMP6 PRMT5 RPL18 CDC123 FBXW11 PSMG3 EEF1A1 UBA1 URI1 MZT1 POTEI RRM2 RMP64 SCFD1 IFITM3 PPP2R2A ATP6V1A DDB1 THOC3 WDHD1 MCPH1 INTS9 WDR70 DHX37
SF3A1 CDC20 EIF3B POLR2I RUVBL1 CCT2 RPS9 BUD31 PNO1 NPAT POLR1B RPS24 NUP133 RFC2 CDC45 DHX16 SSRP1 ELOB RFC4 CSTF3 CIAO1 TOMM22 PPP2R1A DNAJC11 TERF1
PFDN2 PSMA4 POLR3K COPE MED17 CDC6 PSMB2 BET1 GRPEL1 MYC RPP21 MARS1 SNRPD2 ADAR NSA2 POLD3 XRCC5 ALG1 CARS1 UTP15 CDC37 RNMT DNAAF10 NUP93 UBB
ACTL6A FBL SPDL1 PPA1 SMG1 SAE1 NCAPG NEDD1 RPS18 RARS1 OPA1 MEPCE CDT1 CDC23 COPS4 LAS1L CLNS1A NOP14 SNRNP25 TRIAP1 PPP1CB RRP9 CRCP SRPRA RPS13
BNIP1 RPLP2 CCT3 TRMT112 FAM133B U2SURP TRAPPC1 MAD2L2 PPP1R12A NDUFC2-KCTD14 PSMD14 INTS8 TTK 729574 NKAP AAMP TXNRD1 H2BC4 UPF1 ATP6V1F BUD23 PSMB7 COPS6 H2AC17 AHCTF1
RCL1 RAMAC UBE2V1 POLR1C SRBD1 SDAD1 KRR1 ZNG1C PRPF38B ARMC7 TAF1A SNRNP40 NCAPG2 RIOK1 NRF1 SMC5 PWP2 HCFC1 CDC73 RPP30 PSMA5 THOC7 MYH9 FKBP1A RPP14
EIF5 CIAO2B GEMIN5 SF3A2 H3-4 RPS2 HTATSF1 SMC4 TUBG1 PGGT1B GPKOW PAK1IP1 SUPT4H1 SPCS3 TUT1 SAMM50 MASTL CCT7 XRN2 PDRG1 WDR43 LIN52 PMPCA WARS1 ALYREF
UXT UBE2L3 TIMELESS H3C13 RFC3 RNF113A SGO1 THOC5 HUS1 NOP10 NIP7 DDX18 RBBP6 PRPF40A MRPL34 TFIP11 ATP5F1A RPA2 UBE2M RPP40 TPX2 KIF18A HSPE1 TUBA1C GPS1
NOM1 WDR3 CFAP298 SMC3 PSMD3 TIMM13 VIRMA RBMX2 CDC5L PPP1CA ELAC2 TAF1B SF3B2 EFL1 WDR74 ILF2 GOLGA6A IMP4 RPL4 RBBP5 PMF1-BGLAP PGAM4 ARCN1 NCAPH2 ALG14
RAE1 DDX41 FCF1 PCID2 CHERP CENPI RNPS1 RPS10 NUBP2 GPX4 DDX49 MED28 DPAGT1 VDAC1 ZWINT TCOF1 IPO13 DYNC1H1 NUP43 YKT6 MPHOSPH10 EXOSC3 PPP1R7 SNAPC4 RPP38
WWTR1 PSMC1 RPS6 CCNH RHOQ RAB6A PDCD7 ATP6V1G1 NCAPH CENPE ANAPC5 RNF20 NRDE2 ORC1 LSM11 NCAPD3 GTF2F2 NOC2L PES1 UBA2 INTS3 BRIX1 EIF2S2 NUP155 RTF2
BMS1 GUK1 ELOC UFC1 GTF2A1 USP7 RPAP2 POT1 TSG101 NAA20 RMI1 H3C14 CCT5 RPL27 BUD13 RNGTT H2AC6 POLR2H ANKLE2 TNPO3 DHFR2 EIF6 MCM3 CHMP5 UTP6
KRTAP5-1 EIF1AD FARSA TAF1 TXN COX17 CENPC AFG3L2 RRS1 EWSR1 CENPW PPIL4 ALG2 SPOUT1 INTS2 NUS1 TANGO6 LCE1F BUB1 RFT1 PRAMEF5 KCMF1 PHAX AFG2A GTF2H2
MRPL36 SNRNP70 DNAJC17 GEMIN8 FSAF1 TFDP1 EIF2S1 POLA1 SLC9B1 HSPA8 SEH1L SNRNP27 TRAPPC11 GOSR2 YJU2B GGTLC2 GTF3C2 TBCD LTV1 EIF3C COIL AIFM1 COPS8 POLR2M POP4
HAUS5 WDR77 SSB UBE2D3 INTS7 DSCR4 KPNB1 GTF3A TAMM41 COX7B RAD21 IKBKG DCTN5 ATP6V1C1 DSN1 NSMCE3 SUCLA2 KRTAP4-11 COPS2 HYPK MCM4 ATP6V0D1 NUMA1 RAD17 EXOSC2
RRP1 UTP25 DCTN3 MED30 USP37 MED21 BCLAF1 ATP5MG DDX20 POMP ISG20L2 FAM32A PAF1 UTP4 GTF2H2C RASA4 TPRKB PRKRIP1 RRP7A MTBP MRPL45 STX5 CCDC174 NDUFB3 CAPZB
NAE1 GEMIN7 TPT1 SDHD TRAPPC2 NOL12 ZNG1A DCP2 PLA2G10 CLSPN KRTAP9-4 LAGE3 GTF2F1 BYSL DNAJA3 SLC35B1 EIF2B3 MRPS14 RPL13A CTAGE9 DUXA PCF11 C2orf76 NDC80 BOP1
MPHOSPH8 TMA16 MVK NMD3 NAA10 EXOSC4 SSX2 ATP5F1D ECT2 SPRTN HSCB RIOK2 IFNA4 CMPK1 RRP15 H2AJ GFPT1 CCDC12 SMS ZNF407 CHAF1A POLR3C PSMB1 PRIM1 POP7
COX19 POLR1H POLE LSM6 CCNB1 PPP4C CDCA8 SRCAP SRP68 LSG1 TIMM44 ENY2 CWC22 WDR12 DCTN2 METTL16 DDX50 TOMM40 KIF4A POP1 SYF2 FNTA FIP1L1 KRTAP5-6 ANKMY2
RPRD1B ALG13 DHX8 DDX6 UBA3 HGS RPL28 STN1 POLR1A SMG6 ACTR2 SENP6 HMGA1 NOL6 IL3 YWHAE ELL NSMCE2 CHMP7 SRSF10 SRP9 UTP20 H4C11 YAE1 RPL35A
POLA2 H2BC11 EIF3J DNM2 PFDN6 DDX24 USPL1 UTP11 SLBP RPAP3 ATP2A2 TUBB DENR TUBGCP3 HAUS7 C6orf89 NGDN PRCC MTPAP NUCLEOLIN ZBTB17 MRPL18 GNL2 SLC25A46 ARPP19
HAUS8 RAP1B HNRNPH1 PGK1 FAR2 SRPRB PABPN1 EIF3G PSMD11 EXOSC5 PSMD1 ATP6V1H HNRNPM POLR3E BLM LIN9 EIF4E2 CFAP20 TAF1C RFC1 CDK11A POLE2 URB2 TUBGCP6 HYOU1
DBF4 RRP12 NOL9 SMNDC1 EIF2B5 ATP5PD RABGGTA TUBGCP2 METTL14 IQCB1 MT1E HMGN1 CSNK2B PISD HARS1 DDX52 BNIP3 BUB1B RPS25 INTS1 NUFIP1 COX20 PKM NXT1 SRRT
SPDYE1 LUC7L3 WDR36 EEF1B2 ATXN10 ATP5MJ ATP6AP2 SHQ1 NOL7 MRPL23 GBF1 SIN3A KCTD9 AIRIM PDCD11 FAM91A1 DDX27 DDX11 KRTAP9-2 MED10 RPL35 INO80 MCM10 GOLT1B TAF12
UBA5 DNAJC9 ILF3 ATP5MGL TAF6 PTMS FEN1 TRAPPC5 CSNK1A1 UQCRQ ARF4 CNOT7 MARK2 NLE1 GAR1 METTL15 ARHGAP11A SKA1 RBM22 ZNF431 MRPL10 TUBB4B EXOSC8 SMARCA5 HINFP
DEFB129 MMS22L VPS37A ZNF212 BRD7 KLF16 SNAPC3 COA5 UTP14A PELP1 SCD WDR18 UBAP1 CHMP3 ATP5F1C NIT2 POLR1D WDR5 YARS2 EEF1G PPP1R2 ESS2 ZCCHC9 NOB1 FDX2
NOC4L NUP205 KIAA1143 DDX51 PPP3CB SHLD2 GNL3L GINS3 PRR13 UQCRH CMIP CACTIN TTC19 TSR1 HIKESHI PRPF6 PAK2 CWF19L2 PHGR1 SFPQ RBM25 TMEM183A MED7 HNRNPF GTF2H1
TOMM20 H2BC12 PARL MRPL48 SLC25A3 PPIL1 DNAJC19 EFR3A USP18 HNRNPA2B1 UQCRC2 FAM25A DAP RBM18 SPANXN2 SMARCE1 PA2G4 MAX CENPT ATP6V1D SMC1A TLK2 SLC25A38 AKR1B15 MRPS21
MTRF1L IFNL2 KRTAP4-4 POM121C POTEJ NELFCD TUBG2 IRF2 H2AC7 USP10 HEPN1 ORC4 CEBPZ LAMTOR3 THAP5 TRMT5 GTF3C3 UBE2NL PAPOLA NRBF2 NELFE TFAM YY1 TAF1D PAXBP1
CCNC NSMCE4A POLR2C CCDC59 DDX59 GGTLC1 EIF3E NARS2 URM1 MRE11 NOP56 SNRPC POLR1E PCBP1 MRPL41 TAF10 KRTAP4-7 SRP72 KRTAP5-10 EIF3CL UGT1A5 BACC1 TPI1 VTI1B NBAS
WBP1 MMS19 AK2 REV3L
